CCND3
Homo sapiens, Harmonizome dataset CM4AI KOLF21J CRISPRi Gene Perturbation Atlas

cyclin D3. The protein encoded by this gene belongs to the highly conserved cyclin family, whose members are characterized by a dramatic periodicity in protein abundance through the cell cycle. Cyclins function as regulators of CDK kinases. Different cyclins exhibit distinct expression and degradation patterns which contribute to the temporal coordination of each mitotic event. This cyclin forms a complex with and functions as a regulatory subunit of CDK4 or CDK6, whose activtiy is required for cell cycle G1/S transition. This protein has been shown to interact with and be involved in the phosphorylation of tumor suppressor protein Rb. The CDK4 activity associated with this cyclin was reported to be necessary for cell cycle progression through G2 phase into mitosis after UV radiation. Several transcript variants encoding different isoforms have been found for this gene. [provided by RefSeq, Oct 2008] (NCBI Entrez Gene Database, 896)

Set type: gene perturbation
Association: gene-gene perturbation associations by differential expression of gene A following perturbation of gene B
Measurement: gene expression by RNA-seq

Increased expression (191):
SPAG8, NXPH3, MGAM2, UGT1A8, RAX, INSM2, CNTNAP4, IL5RA, ZNF560, ALOX15, SCN2B, OR2A25, SPDYE6, SRL, FOLR1, SLC6A18, CD6, NAPSA, SLC26A1, PAX6, PAX7, SPHK1, CYP27B1, PODNL1, SPACA3,
MPP4, INTS5, ITIH6, NMUR2, B3GNT8, TMEM121, LYVE1, HSD3B7, GDNF, NEU4, MFAP4, C19orf67, POSTN, LCN12, KLHL33, MTNR1B, CCDC9B, SELP, PCDHGA9, VN1R2, FRG2C, TBC1D3B, ABCC11, SPATA22, FYB1,
MYOCOS, CIMIP2B, FAM240A, H2BW1, MPIG6B, RNF227, CALHM5, CLXN, CBLIF, SAMD9L, ZNF705G, CREB3L3, APOBEC1, NPNT, TMCO2, CALCA, LRTM3, CCR6, VIT, OR2L2, PGLYRP2, GATA3, CLEC6A, MROH5, GPR85,
FGFBP2, FMR1NB, PGA5, SAA1, COXFA4L3, A3GALT2, ASAH2, ZBED6, TTC9B, PIK3R5, WNT7A, VWA3B, DHH, TEX36, HRCT1, EIF3I, AMDHD1, LRRC15, VCAM1, DEFB134, NPPA, ABCG8, GAGE10, S100A14, C11orf91,
KRT16, CTAGE4, IL21R, ERICH6B, CLEC4D, PRR15L, MAEL, APOBEC3A, PRR35, LMX1B, CNGB1, NR2F2, SFTA2, ADRA2A, HRG, GPR78, STH, SLC36A2, RNASE9, FGF9, GSDMA, APOC4, DBH, FGR, HTR1B,
NTN5, GPR61, OR4D2, DND1, GGN, CAPSL, KCNA3, ADCY10, GBX2, AOC1, NKPD1, SESTD1, HEY1, TENT4B, KCNJ2, CAMK1G, C2orf80, EBPL, LIMK2, ZSWIM1, RCL1, TAFA2, DNAL1, MBTPS1, MCAM,
PPP1R14B, ADM, FANCM, PARP12, WDR74, WNK4, ETV3, NAB2, OAT, KCTD4, ACOT12, SAXO4, F11, DCAKD, BSN, EFCAB9, TJAP1, FRMPD2, DPPA3, TRPV2, IKZF3, ZMYM3, UBE2M, ACTR1A, MRPS6,
APBA1, ZNF652, SETD7, BID, MBNL2, TTBK2, ABCA3, MTA1, XPR1, APEH, KIF25, RHBDD1, KAT5, TMEM74B, H2AZ1, TLN1

Decreased expression (99):
- IL22RA1 (interleukin 22 receptor subunit alpha 1)
- MAP1LC3C (microtubule associated protein 1 light chain 3 gamma)
- PFKFB1 (6-phosphofructo-2-kinase/fructose-2,6-biphosphatase 1)
- CYSRT1 (cysteine rich tail 1)
- CCDC13 (coiled-coil domain containing 13)
- UCP3 (uncoupling protein 3)
- FAM186B (family with sequence similarity 186 member B)
- OVOL1 (ovo like transcriptional repressor 1)
- SPDYE2B (speedy/RINGO cell cycle regulator family member E2B)
- JUN (Jun proto-oncogene, AP-1 transcription factor subunit)
- PRAM1 (PML-RARA regulated adaptor molecule 1)
- SVEP1 (sushi, von Willebrand factor type A, EGF and pentraxin domain containing 1)
- RAMP3 (receptor activity modifying protein 3)
- PRB2 (proline rich protein BstNI subfamily 2)
- PNMA5 (PNMA family member 5)
- SHC2 (SHC adaptor protein 2)
- CMYA5 (cardiomyopathy associated 5)
- TRIM72 (tripartite motif containing 72)
- SCARA5 (scavenger receptor class A member 5)
- PTGER3 (prostaglandin E receptor 3)
- WDR5B (WD repeat domain 5B)
- USH1G (USH1 protein network component sans)
- CORO6 (coronin 6)
- RXRB (retinoid X receptor beta)
- FGF8 (fibroblast growth factor 8)
- C11orf96 (chromosome 11 open reading frame 96)
- CXCR5 (C-X-C motif chemokine receptor 5)
- PARVG (parvin gamma)
- GPR137 (G protein-coupled receptor 137)
- CLDN34 (claudin 34)
- IMPG2 (interphotoreceptor matrix proteoglycan 2)
- HSD17B2 (hydroxysteroid 17-beta dehydrogenase 2)
- ACSBG2 (acyl-CoA synthetase bubblegum family member 2)
- SEL1L2 (SEL1L2 adaptor subunit of SYVN1 ubiquitin ligase)
- INSL6 (insulin like 6)
- FOXN4 (forkhead box N4)
- GRID2IP (Grid2 interacting protein)
- LY6K (lymphocyte antigen 6 family member K)
- GBX1 (gastrulation brain homeobox 1)
- BMX (BMX non-receptor tyrosine kinase)
- VMAC (vimentin type intermediate filament associated coiled-coil protein)
- ZSCAN1 (zinc finger and SCAN domain containing 1)
- RNF130 (ring finger protein 130)
- ABCB5 (ATP binding cassette subfamily B member 5)
- PIN4 (peptidylprolyl cis/trans isomerase, NIMA-interacting 4)
- SEMA5A (semaphorin 5A)
- ZCCHC17 (zinc finger CCHC-type containing 17)
- ACAN (aggrecan)
- RUBCN (rubicon autophagy regulator)
- SPOPL (speckle type BTB/POZ protein like)
- IAH1 (isoamyl acetate hydrolyzing esterase 1 (putative))
- DACT3 (dishevelled binding antagonist of beta catenin 3)
- REEP1 (receptor accessory protein 1)
- SLA2 (Src like adaptor 2)
- F10 (coagulation factor X)
- CYB561A3 (cytochrome b561 family member A3)
- METTL23 (methyltransferase 23, arginine)
- CETN3 (centrin 3)
- SLC25A25 (solute carrier family 25 member 25)
- TOP6BL (TOP6B like initiator of meiotic double strand breaks)
- CD163L1 (CD163 molecule like 1)
- SLC25A26 (solute carrier family 25 member 26)
- MGST2 (microsomal glutathione S-transferase 2)
- HERPUD1 (homocysteine inducible ER protein with ubiquitin like domain 1)
- CASTOR1 (cytosolic arginine sensor for mTORC1 subunit 1)
- SCCPDH (saccharopine dehydrogenase (putative))
- HPSE (heparanase)
- NOAZFP (nucleolar atypical zinc finger)
- CLASP2 (cytoplasmic linker associated protein 2)
- CAPN15 (calpain 15)
- OSER1 (oxidative stress responsive serine rich 1)
- MRC2 (mannose receptor C-type 2)
- CYREN (cell cycle regulator of NHEJ)
- HTR3A (5-hydroxytryptamine receptor 3A)
- TMEM184C (transmembrane protein 184C)
- G2E3 (G2/M-phase specific E3 ubiquitin protein ligase)
- REP15 (RAB15 effector protein)
- GALNT9 (polypeptide N-acetylgalactosaminyltransferase 9)
- H2BC7 (H2B clustered histone 7)
- NOL3 (nucleolar protein 3)
- SLC35E4 (solute carrier family 35 member E4)
- TCIRG1 (T cell immune regulator 1, ATPase H+ transporting V0 subunit a3)
- BOP1 (BOP1 ribosomal biogenesis factor)
- ABHD12B (abhydrolase domain containing 12B)
- C12orf42 (chromosome 12 open reading frame 42)
- VCPIP1 (valosin containing protein interacting protein 1)
- HAS2 (hyaluronan synthase 2)
- CMC1 (C-X9-C motif containing 1)
- SMC1B (structural maintenance of chromosomes 1B)
- CFAP46 (cilia and flagella associated protein 46)
- EMC3 (ER membrane protein complex subunit 3)
- SNW1 (SNW domain containing 1)
- CDX4 (caudal type homeobox 4)
- NEDD8 (NEDD8 ubiquitin like modifier)
- PAK5 (p21 (RAC1) activated kinase 5)
- MMAA (metabolism of cobalamin associated A)
- TTI2 (TELO2 interacting protein 2)
- GMPS (guanosine monophosphate synthase)
- CENPH (centromere protein H)
